Organism: Mus musculus
Source: KnockTF
Method: differential expression after knockdown or knockout of a transcription factor or cofactor; direction is not given

Most changed genes, in the source's order (200):
Stfa1 S100a8 Serpinb3a Dct Sprr4 Pyy Vnn3 Gng13 Krt71 Gdf10 Serpinb12 Krt7 Fhl2 Cyp17a1 Tbx1 Arg1 Ddx3y Stfa3 Sprr2d Nkd2 Fa2h Timp2 Tnfrsf11b Nppb Akr1c18
Tas1r2 Hrnr Pex39 Mmp2 H2-M2 Pth Sprr2g S100a3 Lrat Dnajc6 S100a9 Irx3 Ptn Cryab Ca12 Sprr2e Defb5 Casp1 Csrp1 Xist Slc15a2 Tpst1 H2-Ab1 Col4a2 Scarf2
Mertk Aqp3 Scx Smpdl3b Krt32 Krt73 Anxa3 Cd59a Igf2 Angptl4 Diras2 Txnip Emb Sncg Ppif Il31ra Fxyd6 Lcn2 Slc29a1 Grem1 Ch25h Smoc1 Cyp7b1 Trp53inp1 Soat1
Pde1b Barx2 Klf2 Glrx Cfl1 Col6a1 Rasgrf1 Enpp1 Rnase1 Mlana Ephb1 Phf8 Thsd1 Ddx3x Casp4 H2-Q7 Klf13 Maged1 Cd34 Dnmt3l Serpinb3b Dcn Defb14 Ehd4 Thbd
Vegfa Anpep Laptm5 Smox Panx3 Cd207 Hspa2 Serpinb11 Gabrp Slc19a2 Aox4 Kif21a Cldn10 Ptges Klrb1c Nck2 Serpinb6c Dhcr24 Sgpp2 Ptms Myadm Cdkn1c Egln3 Crym Tuba1a
Pabpc1 Socs2 Wdr6 Mrgprf Bzw1 Farp1 Cxcl12 Acoxl Kel Mgst1 Scara3 Pglyrp4 Gbp2 Tgm1 Hyal1 Igsf3 Itgb6 Tmem53 Cxcl9 Nr2c2 Plk2 Ddx21 Anxa1 Matn4 Sult1a1
Fzd7 Egr2 Prkx Fzd2 Fbxo33 Acot7 Lpl Cidea Ube2r2 Cryl1 Slc41a2 Nfil3 Slc25a29 Rgs4 Myl4 Wif1 Cd3g Cish Sprr2k S100a1 Rgs10 Mt4 Zmynd15 Liph Ppm1l
Apbb1 Hba-a1 Upb1 Xlr4a Clec2g Cbs Ltbp4 B4galt2 Axl Mt2 Ifrd1 Rab4a Yod1 Irx5 Alox12b Gsta1 Enpp2 Elovl3 Nudt11 Hk2 Cpa4 Epgn Rptn Slc1a3 Rigi

Perturbed factor: Vdr (DataSet_11_177)
